# CPC005 HA1E 24H-triamcinolone acetonide-10.0

Organism: Homo sapiens
Source: Enrichr library LINCS L1000 Chem Pert
Set type: genes differentially expressed after treatment with a drug or compound
Resource: https://clue.io/

Up-regulated or higher (39):
FLT4, STK39, DDX27, CADM4, AZGP1, GNAI3, DGCR6L, ATP2B1, ARL6IP1, CMPK1, LSM14A, LOC440434, DYNLT3, KIAA0753, ITCH, BRD3OS, EP300, HEY1, DOCK6, NRSN2, KCND3, ABHD4, TRIM13, ATF4, ARID5B,
EPS15, PGM5, KLHDC8A, ZNF10, ESR1, TBC1D1, TRPM3, MARS1, RAB5C, ADH5, SLC5A6, AMDHD2, POLR1C, IL17RC

Down-regulated or lower (40):
STAMBP, CDH2, CALU, ZNF862, CDKN2D, DHX9, AKT1, DICER1, APOC2, FUBP1, CTRB2, ABCA6, ITGA4, API5, NUP62, CD59, HADHB, PODNL1, ARHGAP35, AKR1B1, PRY, EXO5, RSRP1, ARID3B, CD164,
CYSLTR2, CLINT1, ARMC9, MICALL1, ABCA5, HOMER2, BHLHE40, SINHCAF, DOCK9, ABHD6, KLF3, YJU2, CYP2A6, AAK1, CPNE6
